Gene set: Analyses Apoptosis Necroptosis Mef GSE143294 1
Species: Mus musculus
Database: Enrichr library RNAseq Automatic GEO Signatures Mouse
Study: GSE143294
Set type: genes differentially expressed between conditions of a GEO RNA-seq study

Up-regulated or higher (250):
Ptprz1, Ezr, Ccl2, Stam, Fam107b, Tra2a, Kctd11, Kdm5b, Slc12a2, Zfp36l1, Zfp62, Enah, Akap12, Per1, Vegfc, Dusp6, Arhgap10, Vcl, Rab8b, Rap1b, Bdnf, Clic4, Cemip, Atf6, F3,
Cav1, U2surp, Ggt7, Ccl7, Pmaip1, Lurap1l, Jun, Slc25a25, Map4k4, Pip5k1a, Mmp9, Lif, Fem1b, Maff, Egr2, Egr1, Ubr4, Abl2, Olfm2, Tgfb2, H3f3b, Col5a3, Hapstr1, Plekho2, Fn1,
Wsb1, Hivep3, Oga, Mdm2, Helz2, Psmd8, H1f2, Map3k14, Zeb2, Sbno2, Nopchap1, Sgk1, Atp2b1, Dot1l, Tjp2, Ptp4a1, Csf1, Atf4, Btg2, Tra2b, Nr4a3, Bcl10, Prss23, Zfp346, Ppp1r12b,
Piezo1, Fgd3, Abca5, Wnt11, Pcf11, Rassf1, Bid, Filip1l, Il1rl1, Vcam1, Ccn2, Resf1, Gfod1, Nr3c1, Vgf, Rela, Ereg, Phip, Zswim6, Lrig1, Atp13a3, Nrg1, Met, Plk3, Klf6,
Mtmr10, Slc7a2, Gprc5a, Plk2, Ccn1, Ptgs2, Tmem200a, Gem, Nr4a1, Fermt2, Loxl4, Epb41l2, Riok3, Pvr, Ptx3, Odc1, Strn3, Inhba, Errfi1, Ddx5, Tnfrsf12a, Rbms1, Flrt2, Ipo7, Tank,
H2bc4, Ets1, Ilf3, Ets2, Eea1, Rigi, Gadd45g, Azin1, Noct, Sdc4, Skil, Pakap, Picalm, Mt2, Rab3gap2, Gadd45b, Ankrd1, Nrip1, Rhob, Map2k4, Ltbp2, Gxylt2, Csrnp1, Myc, Jmjd1c,
Kdr, Mt1, Sik1, Sgms2, Ier2, Denr, Ifrd1, Rnf213, Flnc, Abtb2, Il6st, Trio, Pde4a, Pim1, Ppp1r15a, Daam1, Junb, Chd2, Fosl2, Hsp90aa1, Rsbn1, Dlc1, Relb, Nfkbia, Lrrfip1,
Il1r1, Litaf, Ythdc1, Rbpj, Rbm26, Frmd6, Kdm6b, H2ac25, Ccnl1, Map2k3, Vgll3, Ptbp2, Birc3, Dlgap4, Arl5b, Nudt4, Nipal1, Ell2, Ptprn, Tnfaip3, Fosl1, Itpripl2, Rnf19b, Eno2, Zfp36,
Dusp5, Zswim8, Grem2, Hivep2, Cxcl16, Cd44, Bod1l, Zyx, Trim24, Timp1, Slc4a7, Coq10b, Txnip, Cdkn1a, Phlda1, Nfkb2, Flt1, Parp3, Sqstm1, Zfpm2, Spire1, Tagln, Bmp2k, Epha2, Cpeb2,
Cdk6, Siglecg, Raph1, Actn1, Ubr5, Ngf, Aff1, Klf10, Rapgef2, Socs2, Arf2, Zswim4, Nfkb1, Rlim, Khdrbs1, Cdc42ep3, Atf3, Pxk, Itgav, Rgs16, Bhlhe40, Atp6v1b2, Tiparp, Hbegf, Nr1d1

Down-regulated or lower (250):
2310022B05Rik 2900026A02Rik Abr Adam19 Adcy7 Adgre5 Akap8 Angptl2 Ank Arhgef2 Armcx4 Dok1 Atp6v0a2 Atp8b2 Bag2 Bcat1 Bltp2 Brd3 Calm3 Cbx3 Ccdc6 Ccdc80 Ccn4 Ccnd2 Ccnd3
Ccni Cd248 Cd276 Cd81 Cdon Cdr2 Cdr2l Cep250 Chpf2 Chst12 Chst2 Chsy1 Clmp Col1a1 Col1a2 Col4a2 Col6a3 Cracd Csgalnact1 Csk Csnk1g2 Ctxnd1 Dag1 Dhcr24 Dicer1
Dlg5 Dpysl2 Edem1 Eef2k Ehbp1l1 Elovl6 Eml1 Emp1 Emp2 Ephb4 Esd Eva1b Extl3 Fasn Fblim1 Fbn1 Fbxo32 Fgf2 Fyco1 Fzd2 Fzd7 Galnt17 Galnt18 Gfra1 Git1
Gm8113 Gna11 Gna12 Gnptab Golga3 Golim4 Gpat4 Gpr153 Grem1 Grk6 Gsto1 H6pd Hdac7 Hdlbp Herpud1 Hip1 Hmgcr Hmgcs1 Hsp90b1 Hspa5 Hspa8 Hyou1 Igfbp5 Igsf10 Inpp5b
Insig1 Itgb3 Itgb5 Jade1 Jph2 Kank2 Kdelr2 Kdelr3 Kif26b Klf13 Kpna2 Lasp1 Ldlr Lgr4 Limk1 Loxl1 Loxl2 Loxl3 Lrp1 Lrrc32 Lrrc58 M6pr Man1a2 Man2a2 Map1a
Marveld1 Mbtps1 Mcam Megf10 Megf8 Mfap3l Mia2 Mlec Mmd Mn1 Mgat2 mt-Co3 mt-Cytb mt-Nd1 mt-Nd2 mt-Nd3 mt-Nd5 Mthfd2 Mtmr4 Mxd4 Nav1 Ndc1 Nde1 Nfatc3 Nfe2l1
Nfix Npr3 Nynrin Ostc P4hb Parp1 Pbx1 Pcdh19 Pcgf3 Pdgfrb Pdia4 Pdia6 Pdzrn3 Phgdh Pik3r2 Pip5k1c Plxna1 Pkd1 Prr12 Prrx1 Ptgfrn Ptgs1 Ptk7 Ptpra Ptprs
Pxdn Pmp22 Tns1 Rab23 Ralbp1 Rbm14 Rcc2 Rhoq Rnf145 Rnf26 Rps6ka4 Rrbp1 Rxra Scarb2 Scd2 Sdc1 Sec24d Sec61a1 Sel1l Sema5a Setx Sfrp1 Ski Slc16a3 Slc35e1
Slc38a1 Slc38a2 Slc39a10 Slc6a6 Slc7a5 Slit3 Smarcc1 Smo Sparc Spen Sqle Ssr1 St3gal2 Synpo Tbx15 Tfdp1 Thbs2 Tmem184b Tmem263 Tnrc18 Tnrc6b Topbp1 Tpcn1 Tram1 Tram2
Trib2 Trib3 Trim35 Triobp Ttyh3 Tuba1a Tuba1b Tubb2a Tubb2b Tubb4b Tubb5 Uaca Ubb Ubc Ulk2 Unc5b Uri1 Wbp1l Xbp1 Xpot Ywhag Zcchc24 Zfhx4 Zfp106 Zmiz1
